6-Hydroxytropinone
Homo sapiens, Enrichr library LINCS L1000 Chem Pert Consensus Sigs

Set type: genes differentially expressed after treatment with a drug or compound
Resource: https://maayanlab.cloud/sigcom-lincs/#/Download

Up-regulated or higher (247):
ADAM9, ADCY9, ADGRL2, ADH7, AFG2B, AFP, AGT, AHSG, ALB, ALCAM, ALDH1A1, ALOX5, ANPEP, APEX1, APLP2, APOA1, APOA2, APOB, APOC3, ARHGAP29, ARMCX2, ATP13A3, ATP1B1, ATP2C1, AUTS2,
B3GNT2, BEX4, BTG2, BTK, CA12, CALR, CAVIN2, CD69, CD9, CDK7, CITED2, CLC, CLCA2, CLP1, COL4A3, COQ2, CORO1C, CPB1, CSTA, CTSB, CTSZ, CXCL13, CXCR4, DIXDC1, DLK1,
DNAJC15, DPP4, DRAM1, DTX4, DYNLT1, EDEM1, EFR3A, EIF2AK3, ENG, EXT1, FAM3C, FARP1, FBN2, FBXO11, FCN3, FOLR1, FOXE1, FSD1, GALNT6, GALNT7, GBA3, GCNT1, GLIPR1, GLRX, GNA11,
GPNMB, GRK5, GSDME, GSTA1, GSTP1, GTF2A2, HAVCR1, HBD, HBZ, HDDC2, HGSNAT, HHEX, HK2, HMGB3, HS3ST1, HS3ST3A1, HSF2, HYOU1, ID1, IGFBP2, ITFG1, KAZN, KCNJ15, KCNJ16, KDM3B,
KIF20A, KIT, KLHL9, KRT18, KRT19, KRT7, LBH, LGALS1, LIMA1, LMNB2, LRP2, LRRC17, LTF, LY86, LYN, LYZ, MAGEA3, MAGEA6, MAGEB2, MAGEF1, MAP3K7CL, MAP7, MAPK6, MBTPS1, MCFD2,
MED23, MEIS1, MEX3D, MGAT2, MS4A1, MS4A3, MSL2, MTCL1, MTERF3, NAV3, NETO2, NFE2L2, NLRP2, NNMT, NOP10, NOTCH2, NPTX1, NR1H2, NTS, OPN3, P3H2, PAFAH1B1, PARP2, PAX5, PAX6,
PAXIP1, PCLAF, PDGFC, PDIA3, PDIA4, PERP, PFKM, PGC, PHACTR2, PLEKHJ1, PLIN2, PLK2, PLOD2, PPID, PRC1, PRG2, PRKCI, PSG5, PSMD2, PSMD5, PTPRE, RAB33A, RANBP1, RBM15B, RBM38,
RBM7, RBP1, RCBTB2, RESF1, RFC2, RFTN1, RHOB, RHOBTB1, RIT1, RNPEP, RRAS2, RYK, S100A8, SCN3A, SELENOT, SERPINA1, SERPINB2, SERPINE2, SFRP1, SGK1, SH3BP4, SH3YL1, SIAH2, SIDT2, SIRPA,
SLC25A14, SLC33A1, SLC3A1, SLC7A8, SMAD7, SMURF2, SMYD3, SNX4, SOCS1, SORBS2, SP3, SSBP2, SUCLG2, SYNE2, TACSTD2, TBC1D9, TBL1XR1, TCF4, TCL1A, TFB2M, TFEC, THUMPD2, TIMM22, TLE4, TNFRSF11B,
TNFSF10, TNS3, TPD52L1, TRPV2, TSPAN5, UQCRFS1, VLDLR, VOPP1, VTCN1, WASF1, WNT5A, YME1L1, ZBED2, ZBTB18, ZMIZ1, ZNF217, ZNF22, ZNF264, ZNF304, ZNF318, ZNF329, ZNF586

Down-regulated or lower (245):
A2M, ABCA8, ABCC3, ACP6, ACTG2, ADGRG2, ADH1B, AGR2, AHCY, AKR1B10, ALDH1A3, ALDOA, AOC3, AOPEP, AP1S2, APOD, AQP3, ARG1, ARL14, ASPN, ASS1, ATF3, ATF4, ATG3, ATP1A2,
AVIL, BBX, BEX3, BIRC3, BRD2, BRD4, CARMIL1, CAST, CD14, CDC14B, CDH17, CDH19, CDO1, CEP57, CFD, CFH, CHAC1, CLCA1, CLGN, CLIC4, CNPY3, COL11A1, COL16A1, COL21A1, COL3A1,
COL5A2, COL7A1, COMP, COX7A1, CP, CPS1, CPT1A, CRABP2, CRK, CSGALNACT1, CSNK1E, CTH, CTSK, CXADR, DCN, DDX60, DSG1, EBNA1BP2, ECM2, EDNRA, EDNRB, EGR3, EIF3E, EPB41L3, EPHA3,
EPS8, FA2H, FABP1, FABP5, FAR2, FCGBP, FERMT1, FYB1, GBP2, GCNT3, GIMAP6, GLA, GMDS, GPM6B, GPX2, GREM1, GSN, GULP1, HACD3, HAL, HERC6, HPGD, HPRT1, HSPA2, HSPA6,
HSPB8, IFI27, IFI44, IFI44L, IFI6, IFIT1, IFITM1, IGF1, INAVA, INHBB, IRS1, IRS2, ISG15, ITGB4, ITIH5, ITM2A, ITM2C, KDSR, KIF5C, KLF5, KLF9, KLHL21, KRT1, KRT20, LACTB2,
LAMA2, LARP1, LCN2, LGALS4, LIF, LRRC8B, LRRFIP1, LTBP3, LUM, LYPLA1, MARCKS, MBP, MECOM, MIA, MNT, MOXD1, MPDZ, MRPS16, MUC13, MUC2, MX1, MXRA5, MYBPC1, MYH11, NEBL,
NEFH, NEFM, NELL2, NPAS2, NPIPA1, NR4A2, OAS1, OAS3, OASL, OGN, OLFM1, OLFM4, OLFML2B, OPHN1, PCK1, PCM1, PDGFD, PDZD2, PI3, PIP, PLA2G2A, PLAT, PLEKHB1, PLN, PLP1,
PLXDC1, PMEPA1, PMP2, PSAT1, PSCA, PTGDS, PUF60, RAMP1, RARRES1, RETREG1, RGCC, ROBO1, RPA3, RSAD2, S100A10, S100A2, S100B, S100P, SCML1, SCRG1, SCUBE2, SERPINA3, SERPINB1, SERPINB5, SERPINB6,
SERPINF1, SLC12A2, SLC12A7, SLURP1, SORBS1, SP110, SPARCL1, SPINK1, SPINK4, SPINK5, SQSTM1, SRD5A1, STEAP1, STK10, SV2C, SYBU, SYNM, SYT1, TAC1, TECR, TENT5A, TFAP2C, TFF1, THBS2, THBS4,
TLR4, TM4SF4, TMC5, TNFAIP2, TOX3, TPM2, TRIM31, TRIM36, TSPAN3, TSPAN8, TUBB2B, TWIST1, TYRP1, UGT2B15, UQCRB, UQCRH, USP18, VPS37B, WFDC1, ZMYND8
